Organism: Rattus norvegicus
Source: Enrichr library TG GATES 2020
Set type: genes differentially expressed in rat or human cells and tissues after a compound
Resource: https://toxico.nibiohn.go.jp/english/

Genes (1025):
Abat, Abca1, Abcb1a, Abcc3, Abcc4, Ablim1, Ablim3, Acaca, Acad10, Acat1, Acat2, Ackr4, Acot2, Acox3, Acyp1, Adamts7, Adcy10, Adgre1, Adh4, Adnp2, Adpgk, Adprm, Adra1b, Adra2b, Aen,
Afg2b, Afg3l2, Ago2, Agpat2, Aif1, Aimp2, Ak4, Akap17a, Akap8, Akap8l, Akr1c3, Akr7a3, Aktip, Alad, Aldh5a1, Alg12, Alpl, Amigo1, Amigo3, Amn1, Ampd2, Angptl2, Ankh, Ankrd37, Ankrd46,
Anpep, Anxa3, Anxa7, Dao, Apex1, Apol7a, Apol9a, Appl1, Appl2, Arcn1, Arf4, Arfgap3, Arfip1, Arhgap32, Arhgef26, Arih2, Arl1, Armcx3, Arpp19, Arrdc4, Arsb, Asf1a, Asgr1, Asl, Asph,
Atad3a, Atf2, Atf4, Atf6, Atg13, Atp11a, Atp11c, Atp2a2, Atp6v0a2, Atp6v1b2, Atrn, Atrx, Atxn7l1, Avpr1a, Azin1, Baat, Bag3, Baiap2, Baiap2l1, Bcat2, Bcl3, Bdh1, Bet1, Bet1l, Bfar,
Bhlha15, Bloc1s4, Bmf, Bnip3, Bphl, Brix1, Btbd2, Btg3, Bud23, Bysl, C12h12orf76, C13h1orf115, C1h19orf48, C1rl, C1S1, C2cd2, C4bpb, C5h1orf122, C5l1, C7h19orf25, Ca2, Ca3, Ca8, Cadm1, Calr,
Calu, Cant1, Card10, Carhsp1, Cav2, Cavin3, Ccdc134, Ccdc149, Ccdc25, Ccdc86, Ccl6, Ccl9, Ccng1, Cd320, Cd38, Cdc27, Cdc50b, Cdh2, Cdk2ap2, Cdk7, Cdpf1, Cdr2, Cds2, Cdt1, Cebpz,
Cela1, Cemip, Cep76, Cers6, Cetn2, CGCT, Cgn, Cgnl1, Cgref1, Chek1, Chlsn, Chn2, Cidec, Cilk1, Cisd3, Cks1b, Clcn3, Clcn5, Cldn3, Clock, Cmas, Cobl, Cobll1, Cog3, Copg1,
Coq10b, Coq8a, Cpne8, Cptp, Creb3, Crebrf, Creg1, Creld2, Crip2, Crls1, Crot, Csad, Ctnnal1, Ctps1, Ctsl, Cxcl1, Cxcl12, Cxcl13, Cyfip2, Cyp1a2, Cyp26b1, Cyp2j3, Cyp51, Cyp7a1, Dbp,
Ddit3, Ddx18, Ddx21, Ddx27, Ddx50, Dennd2a, Deptor, Dhrs3, Dhx40, Dhx58, Dimt1, Dipk2a, Dkc1, Dlgap1, Dnajb11, Dnajb5, Dnajb9, Dnajc3, Dph5, Dpy19l3, Dpys, Dram2, Dstl1, Dtwd1, Dusp1,
Eaf1, Eci3, Edil3, Eef1akmt2, Eef1e1, Eef2k, Eepd1, Egr1, Ehhadh, Ei24, Eif1a, Eif1ad, Eif2ak3, Eif2b3, Eif2s1, Eif3b, Eif3d, EIF3J1, Eipr1, Elovl5, Emc6, Emd, Enc1, Enoph1, Enpp2,
Entpd5, Eogt, Epb41, Ephx1, Eps8l2, Ero1b, Erp44, Etnk2, Exosc1, Extl1, Fabp12, Fads1, Fads2, Fam114a1, Fam117b, Fam184a, Fam220a, Fam3c, Fam89a, Fam98a, Fat1, Fbxl17l1, Fbxo30, Fbxo33, Fchsd2,
Fcna, Fdft1, Fem1c, Fen1, Fga, Fgf21, Fgfr1op2, Fgr, Fkbp11, Flvcr2, Fmo1, Fmo4, Fnta, Foxa1, Foxa3, Foxn3, Foxo1, Foxp1, Fpgt, Fubp1, Gabarapl1, Galm, Gar1, Gas5, Gas6,
Gbp7, Gcgr, Gclc, Gclm, Gdap2, Gfra3, Ggct, Ghitm, Ghrl, Gigyf2, Glrx, GM14744, GM20498, GM50478, Gmfb, Gmppb, Gnai3, Gnb5, Gnl2, Gnpnat1, Golm1, Golph3l, Golt1b, Gopc, Gorab,
Gosr1, Gpam, Gpatch11, Gpc4, Gpcpd1, Gpn2, Gpr146, Gprc5c, Gpx2, Grb10, Grem2, Gsap, Gsr, Gstcd, Gsta3, Gstm4, Gtf2h1, Gtpbp2, Gucy1b2, Gulo, H2al2l, H2ax, H6pd, Hacl1, Hao1,
Hao2, Hars1, Hat1, Hccs, Hcfc2, Hdhd3, Hdlbp, Heatr1, Herpud1, Herpud2, Hes6, Hjv, Hmgcr, Hmox1, Hnf1a, Hnrnpdl, Hnrnpm, Hnrnpu, Hoga1, Homer1, Hook3, Hsd17b2, Hsp90b1, Hspa13, Hspa5,
Hspb8, Htatip2, Hycc2, Hyou1, Ica1, Id2, Ier3, Ifgga2l1, Ifi44, Ifit3, Ifrd1, Igfals, Igtp, Il1r1, Il6r, Ildr2, Impact, Impdh2, Inhba, Inhbc, Inmt, Insig1, Insig2, Ints2, Ipo5,
Irak1, Ireb2, Irf2bp2, Irf7, Irgm2, Irx1, Isg15, Islr, Isyna1, Josd1, Jpt2, Kat2b, Kat6b, Kctd5, Kdelr2, Kdm5a, Kdm6a, Kif21a, Klf12, Klf15, Klf2, Klhl21, Klhl25, Klkb1, Kmo,
Kpna4, Krcc1, Krr1, Krt18, Kti12, Kxd1, L3mbtl2, Lancl1, Lap3, Large1, Lclat1, Lcmt1, Ldlr, Lgals3bp, Lgr4, Lgsn, Lims2, Lin7a, Litaf, Lman1, Lmbr1, Lmo7, LOC100366216, LOC100909928, LOC100910424,
LOC100910973, LOC102546432, LOC102546572, LOC102547700, LOC102550246, LOC102550824, LOC102552369, LOC102554026, LOC102555400, LOC102555635, LOC102557354, LOC103690347, LOC501038, Lpin1, Lpin2, Lrat, Lrif1, Lrp1, Lrp5, Lrrc59, Lsm8, Ltv1, Lysmd3, Mab21l3, Mafb,
Maff, Mafk, Mak16, Manba, Manf, Mblac1, Mbnl2, Mboat1, Mcm10, Mcm4, Mcm6, Mcpt1, Mcts2, Mdh1, Mdm2, Mdn1, Me1, Med21, Med7, Mettl13, Mettl16, Mettl3, Mex3b, Mfsd11, Mfsd2a,
Mga, Mgat2, Mgat4b, Mical2, Mid1ip1, Mims2, Mindy3, Mios, Mknk2, Mlxipl, Mmp14, Mogs, Morf4l2, Mpeg1, Mphosph6, Mrpl47, Mrps18b, Mrps2, Ms4a6a, Msmo1, Mthfr, Mtmr14, Mtmr4, Mtss1, Mx1,
Mx2, Mybl1, Myo18a, Myo5b, N4bp2l1, Naa15, NAIP3, Nans, Nars1, Nat8, Nat8f4, Nat8f5, Ncbp1, Nck1, Ndst1, Ndufaf4, Nectin2, Nectin3, Cdk8, Nek6, Nfib, Nfu1, Nherf1, Nifk, Nip7,
Nipsnap3b, Nktr, Nmt1, Noc2l, Noct, Nol12, Nol8, Nol9, Nolc1, Nop16, Nop2, Nop56, Nop58, Nopchap1, Nox4, Nploc4, Nqo1, Nqo2, Nr0b2, Nrep, Nrg1, Nsdhl, Nsmce3, Nt5e, Nucleolin,
Nudcd1, Nup153, Nup54, Nupr1, Nus1, Oas1a, Onecut2, Osbp, Osgin1, Otud4, Otud6b, Paip2b, Pak1ip1, Pald1, Pals2, Pank1, Papss1, Paqr7, Paqr9, Parp16, Parp4, Pcdh18, Pck2, Pcnx1, Pcsk9,
Pdcd11, Pdcl1-ps1, Pdia4, Pdia6, Pdlim1, Pdp1, Pelo, Per2, Pex11a, Pex5l, Pfkfb1, Pgam5, Pgrmc2, Phf6, Phtf1, Phtf2, Pi4k2a, Piga, Pigu, Pip4p2, Pja2, Pkdcc, Pkp4, Pla2g12a, Plaa,
Plcb1, Plekha1, Plekhb1, Plin2, Plpbp, Plpp3, Plpp5, Plpp7, Pls1, Plxnb2, Pmepa1, Pnn, Pno1, Polg, Polg2, Polr1a, Rpa2, Polr1b, Polr1f, Polr3d, Polr3g, Poteml2, Ppa1, Ppan, Ppfibp2, Ppip5k1,
Ppm1k, Ppp2r1b, Ppp2r5e, Preb, Prelid2, Prickle1, Prkcz, Prmt2ip, Prmt3, Prmt5, Prmt7, Prnp, Proser2, Prps1, Prrc1, PRSS43, Prune1, Psmb9, Psmd11, Psmd14, Psmd5, Psmd7, Ptbp1, Ptpn21, Ptprf,
Ptprj, Ptprm, Ptrh1, Pus7l, Pycr2, Rab3ip, Rab5a, Rab5if, Rab6a, Rad17, Rad23a, Ralb, Ranbp2, Rangap1, Rangrf, Rap2c, Rapgef2, Rarb, Rarres1, Rars1, Rasgef1b, Rassf6, Rbm14, Rbm15b, Rbm17,
Rbm34, Rcbtb2, Rcc2, Rdx, Rell1, Retreg3, Rffl, Rfx5, RGD1559600, Rhbdd1, Rhobtb1, Rhpn2, Rig1, Rimoc1, Rint1, Riok3, Riox2, Rmp24, Rnf126, Rnf138, Rnf141, Rnf152, Rnf170, Rnf181, Rnf4,
Rnmt, Rpf2, Rpl7l1, Rpp21, Rrp12, Rrp8, RT1-S3, Rtn4rl1, Rtn4rl2, Rtp4, Ruvbl2, Rwdd4, Rxra, Rxrg, Rxylt1, Sall1, Sars1, Sash1, Scarb1, Scfd1, Scn1b, Scnm1, Sdad1, Sdc2, Sdc4,
Sdf2l1, Sec16a, Sec22b, Sec23b, Sec24d, Sec61a1, Sectm1b, Sel1l, Selenok, Selenos, Sema3c, Sema4g, Serp1, Serpina7, Setd4, Setx, Sfpq, Sfr1, Sgf29, Sgms1, Sh2d4a, Sh3bgrl, Sh3bp5, Sh3gl3, Shank2,
Shc1, Shc4, Siral2, Slain2, Slc13a3, Slc13a4, Slc16a12, Slc17a2, Slc1a2, Slc1a4, Slc20a1, Slc22a23, Slc22a30, Slc22a8, Slc25a10, Slc25a13, Slc25a23, Slc25a25, Slc25a32, Slc25a38, Slc29a1, Slc30a5, Slc30a7, Slc35b1, Slc35b4,
Slc35c1, Slc35e1, Slc39a6, Slc39a7, Slc3a2, Slc43a1, Slc46a3, Slc48a1, Slc6a12, Slc7a1, Slc7a11, Slc7a7, Slco1a4, Slco2a1, Slfn3, Slfn5, Smagp, Smim24, Smim7, Smlr1, Smtnl2, Snx10, Snx14, Snx15, Snx24,
Sorl1, Spata2L, Sphk2, Spryd3, Sptbn2, Sqle, Sqstm1, Srp19, Srp54a, Srp68, Srp9, Srxn1, Ssr3, Ssu72, Ssx2ip, St3gal1, St3gal6, St6gal1, St8sia3, Stac3, Stard4, Stat1, Stbd1, Stim2, Stk17b,
Stk40, Stx5, Sugt1, Sult1c2a, Sult1c3, Sult1e1, Surf4, Swsap1, Syf2, Taf1b, Taf1d, Taf4b, Tars1, Tasor2, Tasp1, Tatdn3, Tbc1d15, Tbc1d31, Tbccd1, Tbce, Tbl2, Tbl3, Tcea3, Tcf19, Tcf7l1,
Tdp1, Tef, Tent5a, Tepsin, Tex10, Tfe3, Tfg, Tgm2, Thap7, Thg1l, Thnsl1, Thoc5, Thrsp, Thumpd3, TIC1, Ticam1, Timcc, Timm8a1, Timm9, Tlcd1, Tle1, Tm2d3, Tma16, Tmed3, Tmed9,
TMEM167, Tmem184c, Tmem230, Tmem248, Tmem39a, Tmem41a, Tmem41b, Tmem50b, Tmem62, Tmem97, Tnfaip1, Tnfrsf12a, Tnrc6a, Tom1l2, Tom1l3, Tomm5, Topbp1, Tor3a, Tox4, Tp53inp1, Tp53inp2, Trabd, Traf3ip2, Trappc4, Trdmt1,
Trib3, Trim24, Trim27, TRIM34B, Trim36, Trmt1, Trmt10a, Trmt2a, Trmt6, Trmt61a, Tsc22d3, Tsen15, Tsen2, Tspan13, Tspyl1, Tspyl2, Tspyl4, Tsr1, Tssc4, Ttc36, Tuba4a, Tubb2a, Tubb4b, Tut4, Txlna,
Txndc11, Txndc5, Txnrd1, Uba5, Ube2o, Ubiad1, Ubqln2, Ubxn4, Ufd1, Ufl1, Ufm1, Ugdh, Uggt1, Ulk2, Umps, Unkl, Upk1b, Uri1, Uso1, Usp1, Usp10, Usp18, Usp2, Usp7, Utp14a,
Utp15, Utp3, Vav2, Veph1, Vmac, Vnn1, Wars1, Wbp1l, Wdr12, Wdr3, Wdr43, Wdr45, Wdr74, Wdr75, Wdr89, Wdr91, Wipi1, Wwc1, Wwc3, Xiap, Xpo4, Xpot, Ypel5, Ythdf2, Ywhag,
Zbtb21, Zbtb8a, Zc3h7a, Zcchc10, Zdhhc23, Zdhhc7, Zfand2a, Zfp143, Zfp219, Zfp280d, Zfp330, Zfp354a, Zfp518a, Zfp568, Zfp612, Zfp639, Zfpl1, Zfr, Zmynd19, ZNF436, Znhit6, Znrd2, Znrf2, Zwint

Gene list: 9hr coumarin
